Organism: Homo sapiens
Source: Enrichr library LINCS L1000 Chem Pert
Set type: genes differentially expressed after treatment with a drug or compound
Resource: https://clue.io/

Up-regulated or higher (48):
- ACTA2 (actin alpha 2, smooth muscle)
- ADAM28 (ADAM metallopeptidase domain 28)
- ATP2B1 (ATPase plasma membrane Ca2+ transporting 1)
- BHLHE40 (basic helix-loop-helix family member e40)
- C1QB (complement C1q B chain)
- C5AR1 (complement C5a receptor 1)
- CD3D (CD3 delta subunit of T-cell receptor complex)
- CD44 (CD44 molecule (IN blood group))
- CD55 (CD55 molecule (Cromer blood group))
- CD69 (CD69 molecule)
- CDKN1A (cyclin dependent kinase inhibitor 1A)
- COTL1 (coactosin like F-actin binding protein 1)
- CTSH (cathepsin H)
- CXCL13 (C-X-C motif chemokine ligand 13)
- DDIT4 (DNA damage inducible transcript 4)
- DLK1 (delta like non-canonical Notch ligand 1)
- F2RL1 (F2R like trypsin receptor 1)
- FABP5 (fatty acid binding protein 5)
- FAS (Fas cell surface death receptor)
- FBN2 (fibrillin 2)
- GEM (GTP binding protein overexpressed in skeletal muscle)
- GPNMB (glycoprotein nmb)
- HLA-DQA1 (major histocompatibility complex, class II, DQ alpha 1)
- IFIT1 (interferon induced protein with tetratricopeptide repeats 1)
- IGHM (immunoglobulin heavy constant mu)
- IMPA2 (inositol monophosphatase 2)
- ISG15 (ISG15 ubiquitin like modifier)
- MT1M (metallothionein 1M)
- NCF2 (neutrophil cytosolic factor 2)
- PCOLCE (procollagen C-endopeptidase enhancer)
- PLPP3 (phospholipid phosphatase 3)
- PRDX2 (peroxiredoxin 2)
- PTP4A1 (protein tyrosine phosphatase 4A1)
- RARRES2 (retinoic acid receptor responder 2)
- RETREG1 (reticulophagy regulator 1)
- S100P (S100 calcium binding protein P)
- SERPINF1 (serpin family F member 1)
- SFN (stratifin)
- SFRP4 (secreted frizzled related protein 4)
- SIK1 (salt inducible kinase 1)
- SLC37A4 (solute carrier family 37 member 4)
- SLC39A8 (solute carrier family 39 member 8)
- SPOCK2 (SPARC (osteonectin), cwcv and kazal like domains proteoglycan 2)
- TCIM (transcriptional and immune response regulator)
- TMEM176B (transmembrane protein 176B)
- TNFAIP6 (TNF alpha induced protein 6)
- TSPAN13 (tetraspanin 13)
- WIPI1 (WD repeat domain, phosphoinositide interacting 1)

Down-regulated or lower (45):
ADD3, ADRB2, ALCAM, AZGP1, CDC25A, CDK5R1, CELSR2, CRIP1, CRIP2, CX3CR1, DCT, DDX3Y, DNMBP, EIF1AY, FOSL1, FZD7, GPAA1, GPI, HES1, HLA-DQA1, ITGBL1, LDHB, LGR5, LTF, MSMB,
MYB, MYBL1, MYOF, NRN1, PFN2, PLOD2, PODXL, PRKAR2B, PROM1, PTCH1, PTPRO, PTX3, REEP1, RPS4Y1, RRS1, SCGB1D2, SMAD6, SRSF6, TIPARP, VAV3

Gene set: LJP005 MDAMB231 3H-YM-201636-10
